Organism: Mus musculus
Source: Enrichr library Gene Perturbations from GEO
Set type: genes differentially expressed after knockdown, knockout, mutation or overexpression of the named gene
Resource: http://www.ncbi.nlm.nih.gov/geo/

Up-regulated or higher (469):
2610528J11Rik, 2810043O03Rik, 4930447C04Rik, Grp, 8030474K03Rik, 9130008F23Rik, 9330118A15Rik, Loricrin, Acat1, Acot1, Adamts1, Adcy7, AI504432, AI661453, AI844685, Amfr, Ankrd34b, Anxa3, Ap1m2, Ap1s3, Apba2, App, Aqp5, Arfgef3, Arhgdig,
Arl4c, Arrb1, Ascl2, Atf3, Atp10a, AU015836, B2m, Bambi-ps1, Batf3, Bcl11b, Bcor, Bhlhe22, Bicc1, Bicdl2, Bmp6, Bmp8b, Bst2, Btla, Ca4, Calcr, Cald1, Calhm6, Capn2, Cav1, Ccdc158,
Ccdc68, Ccdc85a, Ccn1, Ccn2, Cd24a, Cd34, Cdc50b, Cdcp1, Cdh2, Cdh9, Cdk14, Cdkn1c, Cebpa, Chmp1b2, Chst15, Chst7, Cited1, Clcn4, Cldn6, Cldn7, Clu, Cmtm8, Cnksr1, Cnn1, Cnr1,
Coch, Col2a1, Col4a1, Col4a2, Col5a2, Colec12, Coxfa4l3, Cpeb1, Cpne8, Crabp1, Crabp2, Crip2, Crisp1, Crlf1, Crym, Csrp1, Cthrc1, Cxcl16, Cyba, Cyp26a1, Cyp4x1, Cysltr1, D930003E18Rik, Dact1, Dazl,
Ddah1, Ddx4, Ddx43, Dlk1, Dmrt1, Dmrtb1, Dnah7a, Dnaja4, Dnajb3, Dppa3, Dram1, Dsc2, Dsel, Dsp, Dtx4, Dusp4, Dusp9, Ecscr, Eeig2, Efemp1, Efnb1, Efnb2, Efs, Eif4e3, Eif5a2,
Elovl4, Emilin3, Epb41l3, Ephx4, Eva1a, F3, Fabp5, Fabp7, Fam149a, Fam171b, Fam217b, Fbxl16, Fcgr3, Fgd5, Fgf13, Fgf15, Fgfbp1, Fos, Gabra5, Galnt12, Galnt3, Galr2, Gatm, Gbp2, Gbp2b,
Gca, Gdpd1, Ggh, Ghr, Gm15085, Gm2897, Gm3373, GM3601, Gm7536, Gng12, Gpc3, Gpx8, Grb10, Greb1l, Grip1, Gsn, Gstm5, Gsto1, Gulp1, H2-K1, H2-L, H2-Q10, H2-Q2, H2-Q6, H2-Q7,
H2-Q8, H2-T13, H2-T23, Has2, Hdgfl3, Hmgcll1, Hmgn3, Hormad2, Hs6st2, Hsf5, Hspa1a, Hspa1b, Hspb8, Htr5b, Id2, Ier3, Igfbp3, Igfbp4, Il33, Inpp1, Insm1, Irf6, Irgm1, Irs1, Islr2,
Jun, Kcnj3, Kcnk1, Kcnk6, Kctd12, Kctd12b, Kctd16, Kdf1, Kif21a, Kif26b, Klhl23, Klhl4, Krt18, Krt19, Krt8, Lad1, Lefty1, Lefty2, Lgals1, LHFP, Lmo2, Lonrf3, Loxl1, Lpar4, Lpl,
Lratd1, Lratd2, Lrrn4, Lrrc3b, Lrrk2, Ltbr, Ly6h, Ly96, Lypd6b, Mab21l4, Macir, Mael, Maff, Magec2, Magee1, Mal2, Man1a, Map3k5, Map3k8, Mapk13, Mark1, Marveld2, Matn3, Mcoln3, Mdfic,
Meioc, Mfap3l, Mfhas1, Mfsd2a, Mlf1, Mlkl, Mmp2, Mn1, Morc4, Moxd1, Pfn2, Ms4a4d, Mt1, Myl9, Nmi, Nap1l2, Nefl, Nefm, Nenf, Neto2, Neurod1, Neurog3, Nexn, Nhlrc1, Nnat,
Nptx2, Tec, Nrk, Nrsn1, Nsmaf, Nuak2, Nudt10, Nudt11, Nxt2, Otx2, P4ha2, Paqr9, Parp12, Parp8, Parva, Patj, Pde3b, Pde5a, Pdlim2, Pdlim4, Pdlim7, Pdpn, Peg10, Penk, Perp,
Pex2, Pgap4, Pgcka1, Phlda1, Phlda2, Phldb2, Pim2, Piwil2, Pkdcc, Pla2g4a, Pla2g7, Plaur, Plcl2, Plek2, Plin2, Plod2, Pls1, Pm20d2, Pmaip1, Pogk, Rbp4, Pou3f1, Ppp1r14c, Ppp1r3b, Ppp1r3d,
Prkar2b, Prkd1, Prom1, Prps2, Prr5l, Prss23, Prtg, Prxl2a, Ptger4, Ptgs2, Pxdn, Pmp22, Rab32, Rac3, Rasd2, Rasef, Rasl10a, Rbm46, Rbms1, Rbp1, Reep5, Rem2, Retreg1, Rgs2, Rhbdf1,
Rhox5, Rhox6, Rimkla, Ripk4, Rnf128, Rnf17, Rnf217, Rnf227, Rnf39, Rspo1, S100a6, Sema3c, Septin5, Serinc5, Serpine2, Serpinh1, Sertad4, Sfn, Sfrp2, Sgpp1, She, Shisa3, Shisal2b, Shtn1, Siah2,
Slc10a4-ps, Slc1a6, Slc23a1, Slc25a24, Slc25a31, Slc30a4, Slc35d3, Slc35f1, Slc36a4, Slc39a8, Slc40a1, Slco3a1, Slco5a1, Slitrk4, Snca, Sncg, Snx7, Sos2, Sowahb, Sox18, Srsf12, St14, St6gal2, St7, St8sia6,
Stard10, Stbd1, Stk26, Stk31, Stmn2, Stxbp6, Susd1, Syce1, Syce3, Sycp1, Sycp2, Synpo2l, Syt4, T, Tacstd2, Taf7l, Tafa5, Tagln, Tchh, Tdrd1, Tdrd5, Tdrkh, Tent5a, Tes, Tex11,
Tex13b, Tex15, Tex16, Tex19.1, Tfap2e, Tgfb2, Thbs1, Tm6sf1, Tmcc3, Tmem181b-ps, Tmem181c-ps, Tmem47, Tmem54, Tmem59l, Tnfrsf12a, Tnfsf11, Tox3, Tpm4, Tram1l1, Trpa1, Tsc22d3, Tspan12, Tspan2, Tspan6, Tusc1,
Uggt2, Ugt8a, Unc45b, Vash2, Vgll3, Vopp1, Vstm2a, Vwa2, Vwa5a, Vwc2, Wls, Wscd1, Xlr3b, Xlr4c, Yaf2, Zcchc12, Zdhhc2, Zfp711, Zxdb

Down-regulated or lower (130):
- 2210409E12Rik (RIKEN cDNA 2210409E12 gene)
- 2310043M15Rik (RIKEN cDNA 2310043M15 gene)
- 2410137M14Rik (RIKEN cDNA 2410137M14 gene)
- 2810427A07Rik (RIKEN cDNA 2810427A07 gene)
- 4633401B06Rik (RIKEN cDNA 4633401B06 gene)
- 6330417A16Rik (RIKEN cDNA 6330417A16 gene)
- 9130009I01Rik (RIKEN cDNA 9130009I01 gene)
- 9230108I15Rik (RIKEN cDNA 9230108I15 gene)
- 9330159F19Rik (RIKEN cDNA 9330159F19 gene)
- 9330199F22Rik (RIKEN cDNA 9330199F22 gene)
- A030007N12Rik (RIKEN cDNA A030007N12 gene)
- Accsl (1-aminocyclopropane-1-carboxylate synthase (inactive)-like)
- Adam10 (a disintegrin and metallopeptidase domain 10)
- Add3 (adducin 3)
- Ak7 (adenylate kinase 7)
- Armcx3 (armadillo repeat containing, X-linked 3)
- As3mt (arsenite methyltransferase)
- AU018091 (expressed sequence AU018091)
- AU018740 (expressed sequence AU018740)
- AW046287 (expressed sequence AW046287)
- AW552889 (expressed sequence AW552889)
- Bbs2 (Bardet-Biedl syndrome 2)
- BC021614
- BC028528 (cDNA sequence BC028528)
- Bcl11a (BCL11 transcription factor A)
- Bmi1 (Bmi1 proto-oncogene, polycomb ring finger)
- C76555 (expressed sequence C76555)
- C78760 (expressed sequence C78760)
- C80425 (expressed sequence C80425)
- Ccnd2 (cyclin D2)
- Cd38 (CD38 antigen)
- Cd68 (CD68 antigen)
- Cdkn2a (cyclin dependent kinase inhibitor 2A)
- Ceacam1 (CEA cell adhesion molecule 1)
- Cecr2 (CECR2, histone acetyl-lysine reader)
- Cnpy1 (canopy FGF signaling regulator 1)
- Cyct (cytochrome c, testis)
- D13Ertd37e (DNA segment, Chr 13, ERATO Doi 37, expressed)
- D15Ertd55e (DNA segment, Chr 15, ERATO Doi 55, expressed)
- D18ERTD232E
- D1Ertd564e (DNA segment, Chr 1, ERATO Doi 564, expressed)
- D3Wsu106e (DNA segment, Chr 3, Wayne State University 106, expressed)
- D630023F18Rik (RIKEN cDNA D630023F18 gene)
- D630039A03Rik (RIKEN cDNA D630039A03 gene)
- D8Ertd51e (DNA segment, Chr 8, ERATO Doi 51, expressed)
- Dcpp2 (demilune cell and parotid protein 2)
- Dlc1 (deleted in liver cancer 1)
- E430024C06RIK
- Ebf1 (early B cell factor 1)
- Ecsit (ECSIT signalling integrator)
- Epb41l4a (erythrocyte membrane protein band 4.1 like 4a)
- Epha4 (Eph receptor A4)
- Fbxo15 (F-box protein 15)
- Fcgr2b (Fc receptor, IgG, low affinity IIb)
- Frat2 (frequently rearranged in advanced T cell lymphomas 2)
- Gjb5 (gap junction protein, beta 5)
- GM10047
- GM19858
- Hivep1 (human immunodeficiency virus type I enhancer binding protein 1)
- Hormad1 (HORMA domain containing 1)
- Hoxa1 (homeobox A1)
- Hoxc13 (homeobox C13)
- Hsd3b7 (hydroxy-delta-5-steroid dehydrogenase, 3 beta- and steroid delta-isomerase 7)
- Hsf2bp (heat shock transcription factor 2 binding protein)
- Igf2bp2 (insulin-like growth factor 2 mRNA binding protein 2)
- Igf2bp3 (insulin-like growth factor 2 mRNA binding protein 3)
- Igip (IgA inducing protein)
- Inhbb (inhibin beta-B)
- Insyn2b (inhibitory synaptic factor family member 2B)
- Jak1 (Janus kinase 1)
- Klf2 (Kruppel-like transcription factor 2 (lung))
- Klf4 (Kruppel-like transcription factor 4 (gut))
- Kmt2c (lysine (K)-specific methyltransferase 2C)
- Lgals3 (lectin, galactose binding, soluble 3)
- LOC100504708
- Lrrc2 (leucine rich repeat containing 2)
- Lrrc31 (leucine rich repeat containing 31)
- Lrrc34 (leucine rich repeat containing 34)
- Lrriq4 (leucine-rich repeats and IQ motif containing 4)
- Ly75 (lymphocyte antigen 75)
- Magohb (mago homolog B, exon junction complex core component)
- Manba (mannosidase, beta A, lysosomal)
- Mapt (microtubule-associated protein tau)
- Mcf2 (mcf.2 transforming sequence)
- Meis2 (Meis homeobox 2)
- Mep1b (meprin 1 beta)
- Mitf (melanogenesis associated transcription factor)
- Mllt10 (myeloid/lymphoid or mixed-lineage leukemia; translocated to, 10)
- Morc1 (microrchidia 1)
- Mylpf (myosin light chain, phosphorylatable, fast skeletal muscle)
- Myo1f (myosin IF)
- Ndufb11b (NADH:ubiquinone oxidoreductase subunit B11B)
- Nfib (nuclear factor I/B)
- Nlrx1 (NLR family member X1)
- Nupr1 (nuclear protein transcription regulator 1)
- Phf11d (PHD finger protein 11D)
- Pla1a (phospholipase A1 member A)
- Pmel (premelanosome protein)
- Polr3gl (polymerase (RNA) III (DNA directed) polypeptide G like)
- Prdm14 (PR domain containing 14)
- Psma8 (proteasome subunit alpha 8)
- Pura (purine rich element binding protein A)
- Ripply3 (ripply transcriptional repressor 3)
- Rlbp1 (retinaldehyde binding protein 1)
- Septin1 (septin 1)
- Serpinb6c (serine (or cysteine) peptidase inhibitor, clade B, member 6c)
- Setd1b (SET domain containing 1B)
- Sfmbt2 (Scm-like with four mbt domains 2)
- Sgk2 (serum/glucocorticoid regulated kinase 2)
- Sgms2 (sphingomyelin synthase 2)
- Six1 (sine oculis-related homeobox 1)
- Six4 (sine oculis-related homeobox 4)
- Slc15a1 (solute carrier family 15 (oligopeptide transporter), member 1)
- Slc37a1 (solute carrier family 37 (glycerol-3-phosphate transporter), member 1)
- Slc38a5 (solute carrier family 38, member 5)
- Slc39a4 (solute carrier family 39 (zinc transporter), member 4)
- Snhg11 (small nucleolar RNA host gene 11)
- Stag3 (STAG3 cohesin complex component)
- Stmn3 (stathmin-like 3)
- Tenm3 (teneurin transmembrane protein 3)
- Tet2 (tet methylcytosine dioxygenase 2)
- Tex14 (testis expressed gene 14 intercellular bridge forming factor)
- Tfeb (transcription factor EB)
- Tfpi (tissue factor pathway inhibitor)
- Tmem164 (transmembrane protein 164)
- Trim63 (tripartite motif-containing 63)
- Ttc29 (tetratricopeptide repeat domain 29)
- Zfp229 (zinc finger protein 229)
- Zfp988 (zinc finger protein 988)
- Zic2 (zinc finger protein of the cerebellum 2)

Gene list: BMI1 OE mouse GSE20958 sample 1645
Study: GSE20958
